Organism: Homo sapiens
Source: Enrichr library LINCS L1000 Chem Pert
Set type: genes differentially expressed after treatment with a drug or compound
Resource: https://clue.io/

Up-regulated or higher (60):
CCDC59 HOXA10 CISD1 DTNA EDNRB KLHL21 CRHR1 ASAP3 CEACAM5 DKK3 URI1 BID RC3H2 CACNG5 ZNF668 HSF1 SYK CCHCR1 ZNF821 DDX17 GTSE1 DNAAF2 APOO ZNF862 BAP1
TMCO1 UBQLN2 PWP1 CEP83 ANXA4 SMNDC1 CACNG4 HOMER2 RNMT GALNT2 CDC42BPA ANGPTL2 ADAMTS7 C8A CYLD CYP2A7 ZNF83 DECR1 ZBTB35 TCERG1 NIPSNAP1 DDX28 BEND5 CYP3A43 BLVRB
CD8B SLC25A16 HEBP2 HAVCR1 ARRB2 CAMSAP1 AQP1 ATP2B1 HEATR1 FAM13A

Down-regulated or lower (94):
ABCE1, ACTL6A, ADCK2, ADCYAP1, ADH5, ADRA1A, AHNAK, AKTIP, ALDH6A1, ANK1, AOX1, ASB4, BLOC1S1, CCNB1, CCND1, CD81, CEP97, CFH, CIZ1, CLTA, COPB2, CRY2, DLK2, DPF2, DPM2,
DTX2, EHD2, EID1, EPS15, EPS8, ETF1, FERMT2, FRMPD1, FRZB, GNPAT, GRIN1, HESX1, HMBS, HSPA13, IDH1, IDH2, IDH3G, IER3IP1, IFNW1, IGFALS, IGHM, IL13RA1, IL16, IL27RA, IPO7,
IQSEC3, ITM2B, KCNK7, KPNA6, KPNB1, L1CAM, LDLRAP1, LHCGR, LRTM1, MAPK13, NPBWR2, NPHP4, OGT, PGGT1B, PMP22, PPFIBP2, PPIA, PRKCI, RBM8A, REEP4, SGF29, SPICE1, SYNRG, TEAD3, TERF1,
WASHC4, ZNF365, ZNF783, ZNF787, ZNF79, ZNF839, ZNF93, ZNHIT1, ZNHIT2, ZNHIT3, ZNHIT6, ZNRF4, ZP2, ZPBP, ZRSR2, ZSCAN12, ZSCAN16, ZYX, ZZEF1

Gene set: CPC006 OV7 6H-emetine dihydrochloride hydrate (74)-0.63
